CRCGN014_HEPG2_3H:N16
Homo sapiens, Harmonizome dataset Carcinogenome Chemical Perturbation Carcinogenicity Signatures

acetonitrile 40.4 um perturbation at 3 h in HEPG2 (Carcinogenome)

Set type: small molecule perturbation
Association: gene-small molecule perturbation associations by differential expression of gene following small molecule perturbation
Measurement: gene expression by L1000 assay

Increased expression (65):
- TIAM1 (TIAM Rac1 associated GEF 1)
- PRR15L (proline rich 15 like)
- UBQLN2 (ubiquilin 2)
- E2F2 (E2F transcription factor 2)
- SYNE2 (spectrin repeat containing nuclear envelope protein 2)
- CIAO3 (cytosolic iron-sulfur assembly component 3)
- NR3C1 (nuclear receptor subfamily 3 group C member 1)
- P4HTM (prolyl 4-hydroxylase, transmembrane)
- IKZF1 (IKAROS family zinc finger 1)
- MLLT11 (MLLT11 transcription factor 7 cofactor)
- CYCS (cytochrome c, somatic)
- SMARCD2 (SWI/SNF related BAF chromatin remodeling complex subunit D2)
- IKBKE (inhibitor of nuclear factor kappa B kinase subunit epsilon)
- GNAI1 (G protein subunit alpha i1)
- KIF20A (kinesin family member 20A)
- STXBP2 (syntaxin binding protein 2)
- NUDT9 (nudix hydrolase 9)
- CHMP6 (charged multivesicular body protein 6)
- SKIC8 (SKI8 subunit of superkiller complex)
- VGLL4 (vestigial like family member 4)
- KIF5C (kinesin family member 5C)
- GARRE1 (granule associated Rac and RHOG effector 1)
- CD40 (CD40 molecule)
- TBP (TATA-box binding protein)
- NR1H2 (nuclear receptor subfamily 1 group H member 2)
- C5 (complement C5)
- PLSCR3 (phospholipid scramblase 3)
- KIF14 (kinesin family member 14)
- PRKCG (protein kinase C gamma)
- FGA (fibrinogen alpha chain)
- FGG (fibrinogen gamma chain)
- IBSP (integrin binding sialoprotein)
- FPGS (folylpolyglutamate synthase)
- INSRR (insulin receptor related receptor)
- GJA5 (gap junction protein alpha 5)
- PAX7 (paired box 7)
- FGB (fibrinogen beta chain)
- LGALS14 (galectin 14)
- DOT1L (DOT1 like histone lysine methyltransferase)
- ADM2 (adrenomedullin 2)
- RXYLT1 (ribitol xylosyltransferase 1)
- ADGRB1 (adhesion G protein-coupled receptor B1)
- ANGPT4 (angiopoietin 4)
- GRM2 (glutamate metabotropic receptor 2)
- PRPF19 (pre-mRNA processing factor 19)
- SYBU (syntabulin)
- EVC (EvC ciliary complex subunit 1)
- SULT1E1 (sulfotransferase family 1E member 1)
- INPP5J (inositol polyphosphate-5-phosphatase J)
- OXT (oxytocin/neurophysin I prepropeptide)
- AMDHD2 (amidohydrolase domain containing 2)
- GNRH2 (gonadotropin releasing hormone 2)
- NGB (neuroglobin)
- MPC2 (mitochondrial pyruvate carrier 2)
- NINJ2 (ninjurin 2)
- RAB40C (RAB40C, member RAS oncogene family)
- NDOR1 (NADPH dependent diflavin oxidoreductase 1)
- CCL22 (C-C motif chemokine ligand 22)
- GSPT2 (G1 to S phase transition 2)
- CHRM4 (cholinergic receptor muscarinic 4)
- VTN (vitronectin)
- OSBP2 (oxysterol binding protein 2)
- TPSD1 (tryptase delta 1)
- APOA4 (apolipoprotein A4)
- KCNG2 (potassium voltage-gated channel modifier subfamily G member 2)

Decreased expression (23):
FGFR4, VAT1, GOLT1B, THAP11, SUPV3L1, OXA1L, HMG20B, CDC20, ST6GALNAC2, CCNB1, ARID5B, DRAP1, WASHC4, LGALS1, ZNF586, RAI14, FOS, PGCKA1, PRPF4, PARP2, SH3BP4, BIRC2, CASP7
